# Gallic acid_NCI-H23

Organism: Homo sapiens
Source: Harmonizome dataset Tahoe Therapeutics Tahoe 100M Perturbation Atlas
Set type: drug perturbation
Association: gene-drug perturbation associations by differential expression of gene following drug perturbation
Measurement: gene expression by RNA-seq

Gallic acid perturbation in NCI-H23 cell line (Tahoe Therapeutics)

Increased expression (100):
AKAP12, GRAMD1B, MCL1, ERRFI1, NPM1, PDE4D, ITPR2, ELL2, POTEF, MYH9, YAP1, AHNAK, PDE10A, TPM3, PCBP2, CSDE1, WWTR1, HNRNPA1, DNAJC5, EIF4A1, UBR4, PRELID2, WWOX, HSPA8, SYNE2,
HERC4, VMP1, RPL3, RICTOR, PITPNC1, TANC2, CDK17, PDLIM5, COPA, ADAR, FMNL2, CAPRIN2, SLC2A3, DOCK5, ACTG1, TCIM, TLN1, SMURF2, ATP13A3, CCNL1, SFPQ, PRKCE, EIF4B, ERC1, MAP4K4,
PPFIBP1, MACF1, CAMTA1, AFF3, ENO1, UBAP2L, CSGALNACT1, SNRNP200, SEMA3C, MYL6, SPTBN1, APP, ITGA2, MAN1A2, PPP6R3, MDGA2, BNIP3L, GBE1, TRA2A, SUPT6H, ZEB1, PLOD2, LRPPRC, TNFAIP3, ITGB1,
DSPP, DYNC1H1, CTNNBL1, FERMT2, VCP, OGA, EML4, IPO7, HIVEP2, CHIC2, DSCAM, ZSWIM6, DNMBP, DDAH1, GNAI3, MCTP1, AGAP1, GSK3B, SVIL, BCAP31, SLC4A7, AFF4, NFAT5, TM4SF1, FNDC3B

Decreased expression (100):
- GAPDH (glyceraldehyde-3-phosphate dehydrogenase)
- TFPI2 (tissue factor pathway inhibitor 2)
- VIM (vimentin)
- EGR1 (early growth response 1)
- TRIO (trio Rho guanine nucleotide exchange factor)
- TXNRD1 (thioredoxin reductase 1)
- STAT1 (signal transducer and activator of transcription 1)
- TMSB10 (thymosin beta 10)
- HSP90B1 (heat shock protein 90 beta family member 1)
- KTN1 (kinectin 1)
- POLR2A (RNA polymerase II subunit A)
- RPS21 (ribosomal protein S21)
- RPL35A (ribosomal protein L35a)
- ACTR2 (actin related protein 2)
- NCOA7 (nuclear receptor coactivator 7)
- VDAC1 (voltage dependent anion channel 1)
- CALM2 (calmodulin 2)
- CCND1 (cyclin D1)
- SMC4 (structural maintenance of chromosomes 4)
- HSPD1 (heat shock protein family D (Hsp60) member 1)
- YWHAB (tyrosine 3-monooxygenase/tryptophan 5-monooxygenase activation protein beta)
- RPS15 (ribosomal protein S15)
- IGF2 (insulin like growth factor 2)
- RPL11 (ribosomal protein L11)
- RPS24 (ribosomal protein S24)
- BBX (BBX high mobility group box domain containing)
- RPL38 (ribosomal protein L38)
- TAPBP (TAP binding protein)
- PFN1 (profilin 1)
- RTN4 (reticulon 4)
- NAP1L1 (nucleosome assembly protein 1 like 1)
- ATP5F1B (ATP synthase F1 subunit beta)
- BSG (basigin (Ok blood group))
- RPL26 (ribosomal protein L26)
- HNRNPA2B1 (heterogeneous nuclear ribonucleoprotein A2/B1)
- SLC38A2 (solute carrier family 38 member 2)
- RPS8 (ribosomal protein S8)
- OSBPL8 (oxysterol binding protein like 8)
- TAS2R14 (taste 2 receptor member 14)
- MAP3K2 (mitogen-activated protein kinase kinase kinase 2)
- SPDYA (speedy/RINGO cell cycle regulator family member A)
- NCAPD2 (non-SMC condensin I complex subunit D2)
- NUCKS1 (nuclear casein kinase and cyclin dependent kinase substrate 1)
- MAP4 (microtubule associated protein 4)
- ZNFX1 (zinc finger NFX1-type containing 1)
- EIF5B (eukaryotic translation initiation factor 5B)
- HMGA1 (high mobility group AT-hook 1)
- TAX1BP1 (Tax1 binding protein 1)
- RPL34 (ribosomal protein L34)
- HLA-B (major histocompatibility complex, class I, B)
- EGFR (epidermal growth factor receptor)
- RACK1 (receptor for activated C kinase 1)
- SBF2 (SET binding factor 2)
- KHDRBS1 (KH RNA binding domain containing, signal transduction associated 1)
- GNAS (GNAS complex locus)
- ATF6 (activating transcription factor 6)
- PHACTR4 (phosphatase and actin regulator 4)
- ATXN2 (ataxin 2)
- NABP1 (nucleic acid binding protein 1)
- RPL9 (ribosomal protein L9)
- IGF2BP3 (insulin like growth factor 2 mRNA binding protein 3)
- IER3 (immediate early response 3)
- LOC112694756 (uncharaterized LOC112694756)
- LDHA (lactate dehydrogenase A)
- THSD4 (thrombospondin type 1 domain containing 4)
- MTPN (myotrophin)
- RAD51B (RAD51 paralog B)
- PNPT1 (polyribonucleotide nucleotidyltransferase 1)
- PHIP (PHIP subunit of CUL4-Ring ligase complex)
- PNISR (PNN interacting serine and arginine rich protein)
- IMMP2L (inner mitochondrial membrane peptidase subunit 2)
- LMAN1 (lectin, mannose binding 1)
- GLO1 (glyoxalase I)
- TMEM165 (transmembrane protein 165)
- ZFAND3 (zinc finger AN1-type containing 3)
- UBE2V1 (ubiquitin conjugating enzyme E2 V1)
- RPLP0 (ribosomal protein lateral stalk subunit P0)
- RPL12 (ribosomal protein L12)
- BABAM2 (BRISC and BRCA1 A complex member 2)
- SF3B1 (splicing factor 3b subunit 1)
- ARL6IP1 (ARL6 interacting reticulophagy regulator 1)
- AP2B1 (adaptor related protein complex 2 subunit beta 1)
- TUBA1B (tubulin alpha 1b)
- RPL19 (ribosomal protein L19)
- PCNX1 (pecanex 1)
- RPS6 (ribosomal protein S6)
- DEK (DEK proto-oncogene)
- BUB1 (BUB1 mitotic checkpoint serine/threonine kinase)
- RPL8 (ribosomal protein L8)
- SGO2 (shugoshin 2)
- PPIG (peptidylprolyl isomerase G)
- RBPJ (recombination signal binding protein for immunoglobulin kappa J region)
- SLC25A36 (solute carrier family 25 member 36)
- ANKRD12 (ankyrin repeat domain 12)
- WASF2 (WASP family member 2)
- RPL28 (ribosomal protein L28)
- MIS18BP1 (MIS18 binding protein 1)
- SCAF11 (SR-related CTD associated factor 11)
- TPI1 (triosephosphate isomerase 1)
- RBM25 (RNA binding motif protein 25)
